PPM1G
Homo sapiens, Harmonizome dataset LINCS L1000 CMAP CRISPR Knockout Consensus Signatures

protein phosphatase, Mg2+/Mn2+ dependent, 1G. The protein encoded by this gene is a member of the PP2C family of Ser/Thr protein phosphatases. PP2C family members are known to be negative regulators of cell stress response pathways. This phosphatase is found to be responsible for the dephosphorylation of Pre-mRNA splicing factors, which is important for the formation of functional spliceosome. Studies of a similar gene in mice suggested a role of this phosphatase in regulating cell cycle progression. [provided by RefSeq, Apr 2010] (NCBI Entrez Gene Database, 5496)

Link: https://ncbi.nlm.nih.gov/gene/5496
Set type: gene perturbation
Association: gene-gene associations by differential expression of gene A following perturbation of gene B
Measurement: gene expression by L1000 assay

Increased expression (250):
RGCC, DIPK1A, CEACAM6, S100A9, S100A8, GNAS, CEACAM5, HOPX, GREM1, GRB7, CXCL8, TRIM29, SLC1A1, SPRR1B, SORL1, CDK5R1, ACSL1, AQP3, NEBL, HSPA1A, INHBA, S100A10, CEMIP, BBOX1, S100P,
PSCA, MPO, CSTA, KRT15, SPRR1A, ELANE, IL1RN, S100A14, POSTN, GALNT14, NSDHL, SERPINB5, DEFB1, RHCG, PELI1, TM4SF1, TACSTD2, CXADR, LYPD3, SPRR2B, ZNF185, CETN2, SCRG1, CLCA2, GPRC5A,
SPRR3, S100A12, PERP, CDH13, TSC22D3, MME, SLC6A14, VAMP8, AREG, EHD3, S100A2, EMX2, RAB4A, ACVR1B, DERA, MSLN, FERMT1, SYCP2, EMP1, ACTA2, IL1B, CKAP4, GTF3A, VCAN, CFAP20,
MAP1LC3B, PDE4B, KLF4, S100A7, HSPH1, DSC2, KLK10, MBD2, TGFA, ORM1, BRINP3, ECM1, BAALC, PLPPR4, YPEL5, FOXG1, CIAO3, MAL, SC5D, SULF1, TFAP2C, COL11A1, RFTN1, ADI1, TRIM8,
F12, PRTN3, ZMYM2, KRT14, CYB5A, COL10A1, ZNF83, GALNT6, PCOLCE2, BMP7, SCEL, ETFB, MSMO1, PLK1, EFNA1, DAZAP2, UFC1, CD14, GRAMD1C, DEFA4, FLRT3, TNIP1, CRYBG1, KLK5, SCNN1A,
ANGPT2, PI3, CD55, SUGCT, HEBP2, PCNA, H2BC5, THBS2, TCIM, ZMAT3, SCGB2A2, MMP16, PLPPR1, LAMC2, C5AR1, GSDMB, RAB25, MCL1, TACC2, MS4A3, CST6, CHP1, ZFP36L2, ATP6V0A4, SLC31A2,
ADAT1, PPL, RUBCNL, ODAM, SLC2A5, PTBP3, POU4F1, FDPS, MOXD1, KRT6B, OSBPL2, ISG20, CRCT1, ABLIM1, TJP2, KLK11, CCDC85B, ACOT9, SLC2A3, TUFT1, RAG1, KRT6A, INHBB, ABHD5, CCN2,
SEMA5A, FXYD3, KCNJ16, CAST, CXCL2, TSPAN1, CCNI, MMP3, ZKSCAN1, CD9, CCL18, DMTF1, UGT2B28, RGS4, RNASE2, PKP1, ANXA3, RBMS1, GLTP, PMAIP1, PPP6C, PIP, TAGLN2, CDC42, CTSG,
SMAGP, CDC42SE1, MYO6, OXA1L, CX3CL1, CDKN1B, KDM5B, WLS, PAPSS2, LY6D, MBOAT2, HBEGF, SYT17, CYP27B1, USP3, MECOM, TLR4, ABHD2, IDH2, RAP2C, ELF1, CRABP2, FKBP5, ETNPPL, GABRP,
TMEM131L, STON1, MMP1, SMPDL3A, KRT16, PTEN, UPB1, C1orf116, H2BC12, PCMTD2, COBLL1, CCDC198, RAB13, ALAD, IGLL1, MAB21L2, SET, IRS2, RCAN1, PGAP3, KLK6, HSPA6, NINJ1, OLIG2, ANOS1

Decreased expression (250):
DLK1, BLTP2, SRC, CADM1, COL4A5, PEG3, CD320, BST2, EPHX1, SELENOP, LGALS1, PLXNC1, SLC25A13, RNASE1, GZMA, PDGFRL, CASP1, ARID4A, CHMP4A, NFKBIE, BEX1, CLU, WT1, TCEAL9, DAPK1,
SFRP4, CPVL, OLFM1, PLIN2, GZMK, ABCA8, IFITM1, LGALS3BP, CST3, MFAP2, CXCL12, ENO3, CCL5, SFRP1, SERPINE2, ITM2A, BNC2, COL6A2, LSM5, PDGFD, ZNF589, SCG5, SNAI2, CD8A, PRKCB,
EIF5A, AKR1C3, MYBL1, NBL1, SUB1, AKR7A2, EPHB2, SLC26A2, MEIS2, RPS6KA5, SERPINF1, C3, FUT8, BIN1, LAPTM4B, SLC16A1, RPS4Y1, CILP, DUSP5, SLC7A8, PLAGL1, ISYNA1, CXCL9, IL2RB, GMPR,
DHRS2, NTS, PFDN4, PNMA2, OGN, NID2, BASP1, GNG11, SNAP25, CD48, TGFBR3, MNAT1, APOBEC3G, PTGDS, PRF1, CDKN1C, GZMB, JCHAIN, CGA, SEMA3B, GNA11, AP1S2, LYN, DDR2, LAMP5,
ADGRG2, ACTA1, ZBTB20, CKM, PRKAR2B, ATP13A2, PLD3, ACADVL, IDO1, ATP6V0A1, RXRA, CFD, RAB2A, FCGBP, NRIP1, COL4A6, GAS7, PLOD2, SMYD3, ADAMDEC1, SELENOW, ALDH2, RRBP1, APOC1, TBX3,
NLRP2, SERPINA3, KIAA0930, COL2A1, TNNI2, CCR5, NUDCD3, TXNIP, NDRG2, TSPAN4, LRP1, KRT8, MSX1, LTBP4, ID4, AKR7A3, ADGRE1, AGR2, PRR5, FBLN1, DMBT1, ASRGL1, TBC1D16, ITPR3, FGFR1,
GREB1, PAK1IP1, MICAL2, SST, KANK2, KIF1B, ACSM3, IGFBP4, LMNB2, MCOLN1, DKFZP586I1420, IQGAP2, PLOD1, NADK, FRZB, GGT1, MB, TFPI2, NRCAM, CCL19, SERPINA5, COL3A1, CPB1, CAMK1, TNNT1,
ELN, STARD13, ABL1, ZZEF1, CACNA2D2, GPX1, HPGD, CALCA, FXYD6, TTN, NCAM1, RAD54B, FXYD1, MYBPC2, WARS1, TSPYL5, PTGIS, COQ8A, NECTIN3, CXCL10, CHKB, SCAMP4, NBPF10, CAMKK2, PIGR,
UBE2M, LPCAT1, DENND2B, LEFTY1, PPM1H, PRKCQ, TMEM106B, LSP1, ABHD17A, FSTL1, CD300A, GBE1, ANKRD10, LDOC1, SOX17, TNNC1, NIPSNAP2, TNNC2, STAT5A, VWA1, ALDH1A2, SLC25A11, LGALS2, PAX6, PEG10,
CBX7, MT1F, TNPO1, LGMN, CALCB, GGTLC1, GZMH, TNS3, VTCN1, BLTP1, AP2A2, AXL, HSPB6, CAV1, GALNT11, MCUB, FAM162A, MEF2C, SUV39H1, SLC25A24, STUB1, PMP22, OLFM4, STEAP3, CCP110
